Gene set: LJP008 HT29 24H-UNC0638-1.11
Species: Homo sapiens
Database: Enrichr library LINCS L1000 Chem Pert
Set type: genes differentially expressed after treatment with a drug or compound
Resource: https://clue.io/

Up-regulated or higher (48):
ADH5 ANKMY2 ANXA4 ATP6V0E1 BEX1 BIRC2 BZW2 C4BPA CAPG CEACAM6 CES1 CHMP4A CLEC3B CP CPM CRISP3 DAPK1 DHRS2 DLK1 DRAM1 DUSP6 ETV1 FGG FZD7 GLRX
GPNMB H1-0 H2AC6 HERPUD1 KCNMA1 NEAT1 PFKFB3 PLIN2 PRODH RFX5 RPS11 SCPEP1 SERPINA1 SFRP1 SFTPB SGK1 SLC16A3 SQSTM1 TFPI TUBA1A UGT2B28 VIM WIPI1

Down-regulated or lower (24):
- LBH (LBH regulator of Wnt signaling pathway)
- RPP38 (ribonuclease P/MRP subunit p38)
- FSCN1 (fascin actin-bundling protein 1)
- EMX2 (empty spiracles homeobox 2)
- RFC2 (replication factor C subunit 2)
- KMT2A (lysine methyltransferase 2A)
- POSTN (periostin)
- ACTC1 (actin alpha cardiac muscle 1)
- AUTS2 (activator of transcription and developmental regulator AUTS2)
- AGPAT5 (1-acylglycerol-3-phosphate O-acyltransferase 5)
- PAWR (pro-apoptotic WT1 regulator)
- DEGS1 (delta 4-desaturase, sphingolipid 1)
- ALDH7A1 (aldehyde dehydrogenase 7 family member A1)
- RBP1 (retinol binding protein 1)
- TRIM14 (tripartite motif containing 14)
- KLK7 (kallikrein related peptidase 7)
- HYOU1 (hypoxia up-regulated 1)
- IGLL1 (immunoglobulin lambda like polypeptide 1)
- SORL1 (sortilin related receptor 1)
- PODXL (podocalyxin like)
- TARP (TCR gamma alternate reading frame protein)
- CAV2 (caveolin 2)
- TCL1A (TCL1 family AKT coactivator A)
- KLK6 (kallikrein related peptidase 6)
